Quetiapine-500 mg/kg in CMC-Rat-Liver-3d
Rattus norvegicus, Enrichr library DrugMatrix

Set type: genes differentially expressed in rat or human cells and tissues after a compound
Resource: https://ntp.niehs.nih.gov/drugmatrix/

Up-regulated or higher (303):
Abcb11, Abcb6, Abcc2, Abcc3, Acaa1b, Acaa2, Acad8, Acadvl, Acox1, Acsl1, Acsl3, Acsl4, Acsm2, Adi1, Adprs, Adtrp, Afg3l2, Ahcy, Ak3, Akr1a1, Akr1d1, Akr7a3, Alad, Ammecr1l, Ap2m1,
Apoa2, Apoe, Tat, Atp1b1, Atp5pb, Atp6ap2, Azgp1, Baat, Bkgd, Bola1, Bsg, Bzw1, C4bpa, C5h1orf210, Ca3, Ca8, Camk1, Canx, Ccdc47, Cd14, Cd302, Cdv3l1, Ceacam1, Cept1, Ces1e,
Ciapin1, Cidea, Cisd1, Cldn3, Clk4, Clu, Cmbl, Cmc1, Cmpk1, Copb2, Cops4, Copz2, Cox19, Cpn1, Cpt2, Creg1, Crot, Cth, Ctsl, Cyb5a, Cyp2a2, Cyp2c22, Cyp2c6, Cyp3a18, Cyp3a23-3a1,
Cyp3a9, Cyp51, Cyp7a1, Ddc, Decr1, Degs1, Depp1, Dhtkd1, Diaph1, Uox, Dram2, Ebpl, Echs1, Eef2, Ehhadh, Ei24, Eif4a1, Emc10, Emc3, Enc1, Enpp2, Ephx1, Ephx2, Erlin1, Etf1,
Ethe1, Fabp7, Fam98a, Fh, Fkbp1a, Fmo5, Ftcd, Gadd45a, Gamt, Gck, Gda, Gdi2, Glyatl2, Golga7, Grpel1, Gsr, Gsta2, Gstm1, Gsta3, Gstt3, Haao, Hadh, Hadhb, Herpud1, Hmgcr, Hmgcs1,
Hmox1, Hprt1, Hsd17b2, HSD3B, Hsd3b7, Hspa8, Hspb8, Hspe1, Hypk, Idi1, Inmt, Ipo7, Itpa, Ivns1abp, Kcna2, Klf6, Klkb1, Lamtor1, LOC302085, Lrp11, Lurap1l, Mal2, Mat1a, Mbl1, Me1,
Mrpl14, Mrpl17, Mrpl28, Mrps23, Msmo1, Mtarc2, Mtus1, Naxd, Naxe, Ndel1, Ndufb11, Nedd4, Nedd8, Nherf1, Nipsnap1, Nme3, Npc2, Npm1, Nr0b2, Nr1h4, Nsun2, Nudt4, Nudt7, Orm1, Osbpl9,
Osgin1, Otc, P4hb, Pah, Papolb, Pbld1, Pck1, Pdlim1, Pgrmc1, Phb2, Pigr, Plbd2, Pnpla2, Pnrc1, Polg2, Ppa1, Ppm1a, Ppp1cb, Ppp2r1b, Ppp4r3a, Prdx1, Prelid1, Psma1, Psma4, Psma6,
Psmb3, Psmb7, Psmc2, Psmc4, Psmd3, Psmd9, Psme1, Pttg1ip, Rab11a, Rab17, Rack1, Reep6, Retsat, Rex1bd, Rexo2, RGD1561181, RGD1564906, RGD1565889, Rheb, Rmnd5a, Rnf139, Rnf5, Rnf8, Rpl10, Rpl10a,
Rpl12, Rpl39, Rpl6, Rps15, Rps19, Rps6, Sar1b, Sc5d, Sccpdh, Scp2, Sds, Sec22b, Selenbp1, Selenof, Sephs1, Sephs2, Serpina10, Serpina3n, Slc10a1, Slc22a1, Slc22a18, Slc22a7, Slc25a20, Slc25a33, Slc27a2,
Slc2a2, Slc38a2, Slc39a4, Slco1a1, Snx3, Snx5, Sod1, Sod2, Srm, Srsf11, Srsf5, St3gal6, Stbd1, Stmp1, Stradb, Stt3b, Sult1e1, Sumo3, Tarbp2, Tbce, Tcea3, Tent2, Tfrc, Thnsl2, Timcc,
Timm13, Tm4sf4, Tmem134, Tmem14c, Tmem205, Tmem97, Tmt1a, Tob2, Tprg1l, Tpsb2, Tram1, Trap1, Trappc6a, Tsku, Tst, Ube2b, Ubl3, Ubqln1, Ubqln4, Ugdh, UGT1A6, Upb1, Uqcrc2, Use1, Usp3,
Vps29, Xylb

Down-regulated or lower (297):
Aadac, Aadat, Abcc6, Abhd2, Acat1, Acly, Acss2, Adh1c, Adhfe1, Adora3, Agt, Akr1c14, Alas2, Alb, Aldh3a2, Aldh6a1, Amfr, Ang, Apcs, Apoa1, Apoa5, Apoc1, Arf4, As3mt, Asgr1,
Atp5f1a, Atp5f1c, Atp5mc1, Atp5mf, Avpr1a, Bach1, Btf3, C1qa, C1qb, C1s, C2, C3, C4bpb, C9, Cand1, Cbs, Ccdc126, Ccdc80, Ccl6, Cd74, Cdo1, Cela1, Cfi, Chdh, Chpt1,
Chst10, Churc1, Cideb, Cisd3, Clcn1, Clta, Cox5a, Cox7b, Cp, Cpb2, Creld2, Csrp1, Cxcl12, Cxxc5, Cyp1a2, Cyp2c11, Cyp2e1, Cyp2f4, Cyp4f6, Dars1, Dgat2, Dio1, Dmgdh, Dnajc3, Dpys,
Dynlt3, Eci3, Eef1b2, Eef1g, Enpp3, Ergic1, Esd, Etfb, F10, Fabp1, Fah, Fam120a, Fasn, Fbp1, Fbxo9, Fcgrt, Fcna, Fetub, Fgb, Fmo1, Foxa1, Fth1, G0s2, G6pc1, Gabarap,
Gbe1, Gc, Gcgr, Gk, Glod5, Glrx3, Gls2, Glul, Gnb1, Gnmt, Grhpr, Gucy1b2, Gusb, Hacl1, Hal, Hao2, Havcr1, Hibadh, Hmga2, Hmgb1, Hmgn1, Hp, Hsd17b10, Hsd17b6, Hspa5,
Ibsp, Icam1, Id2, Ifngr1, Igfbp3, Inhbe, Inpp5d, Ip6k1, Itih3, Itih4, Kank1, Kdelr2, Pnp, Kmo, Lcat, Ldha, Ldhal1, Lipc, Lman1, LOC100910973, LOC120101643, LOC120102456, LOC685548, Lrp1, Luc7l2,
Lypla1, Man1a1, Manf, Map2k5, Mdh2, Mgat3, Mgmt, Mif, Mrfap1, Mrpl27, Mrpl41, Mrps16, Mrps35, Msrb1, Mst1, Mtarc1, Mxd4, Napa, Ndfip1, Ndufa3, Ndufb5, Ndufb7, Ndufb8, Ndufs2, Ndufv2,
Nfe2l2, Nit2, Nlgn2, Nlrp6, Nme2, Nop10, Nptxr, Nr1h3, Nrep, Nsdhl, Oaf, Oas1k, Os9, Pabir1, Pacc1, Papss2, Park7, Pdia3, Pecr, Pemt, Pgk1, Pitpnb, Pklr, Plpp3, Pmpca,
Pc, Pon1, Pon2, Popdc2, Ppdpf, Ppp1r3c, Prph, Psenen, Psmb4, Pts, Puf60, Pxmp2, Ran, Rarres2, Rbbp7, Rbis, Rbp1, Rcl1, Rdh7, RGD1565157, Rida, Rnase4, Rpl23, Rpl29, Rpl32,
Rpl35a, Rps11, Rps17, Rps20, Rps3a, Rps5, Rps7-ps20, Rps8, Rpsa, RT1-Da, Sdc2, Sdhb, Sdhd, Selenoh, Selenop, Serp1, Serpina3c, Serpina3m, Serping1, Sert1, Slc25a10, Slc25a25, Slc25a30, Slc34a2, Slc38a3,
Slco2b1, Slpi, Smad5, Smpd1, Snrpel1, Snw1, Son, Sparc, Spp2, Srd5a1, Stac3, Stat2, Stmn1, Sts, Sult1a1, SULT1C1, Sult2a1, Swi5, Syvn1, Tacr1, Tars1, Tgoln2, Timm10, Timm8a1, Tmbim6,
Tmem150a, Tmem183a, Tpcn1, Tpt1, Tsc22d1, Tspan31, Ttn, Txn1, Ugp2, Ugt2b15, Uqcrh, Vegfa, Vkorc1, Vps51, Vtn, Xpc, Ybx1, Ybx3, Zc3h15-ps3, Zfand6, Zfhx4, Zfp36l1
